Organism: Homo sapiens
Source: PTMsigDB
Category: sites that change under a drug in P100 assays

Proteins with sites that go up (129):
- RICTOR (RPTOR independent companion of MTOR complex 2): S21 up
- PPIG (peptidylprolyl isomerase G): S687 up
- KLC2 (kinesin light chain 2): S610 up
- PPHLN1 (periphilin 1): S205 up
- METTL3 (methyltransferase 3, N6-adenosine-methyltransferase complex catalytic subunit): S243 up
- TP53BP1 (tumor protein p53 binding protein 1): S1317 up
- MLLT1 (MLLT1 super elongation complex subunit): S292 up
- CHAMP1 (chromosome alignment maintaining phosphoprotein 1): S507 up
- RBMX (RNA binding motif protein X-linked): S261 up
- SREK1 (splicing regulatory glutamic acid and lysine rich protein 1): T363 up
- RPL26L1 (ribosomal protein L26 like 1): S32 up
- NOP2 (NOP2 nucleolar protein): S732 up
- NEFM (neurofilament medium chain): S672 up
- MATR3 (matrin 3): S598 up
- PATZ1 (POZ/BTB and AT hook containing zinc finger 1): S282 up
- RALGPS2 (Ral GEF with PH domain and SH3 binding motif 2): S329 up
- BUB1 (BUB1 mitotic checkpoint serine/threonine kinase): S655 up
- MAP1S (microtubule associated protein 1S): S657 up
- CDC20 (cell division cycle 20): T70 up
- APC (APC regulator of Wnt signaling pathway): S2533 up; S2535 up
- NCOR1 (nuclear receptor corepressor 1): S1322 up
- AMOTL1 (angiomotin like 1): S269 up
- SIN3A (SIN3 transcription regulator family member A): S860 up
- NUP93 (nucleoporin 93): S767 up
- LDB1 (LIM domain binding 1): S302 up
- SORBS2 (sorbin and SH3 domain containing 2): S553 up; S302 up
- MTA1 (metastasis associated 1): T564 up
- ANAPC1 (anaphase promoting complex subunit 1): S688 up
- RNF20 (ring finger protein 20): S138 up
- PPP1R13L (protein phosphatase 1 regulatory subunit 13 like): S158 up
- RPS18 (ribosomal protein S18): S2 up
- NFIL3 (nuclear factor, interleukin 3 regulated): S353 up
- RBM15 (RNA binding motif protein 15): S765 up
- LMNA (lamin A/C): S404 up
- UBTF (upstream binding transcription factor): S389 up
- NOL9 (nucleolar protein 9): S487 up
- RPS29 (ribosomal protein S29): S9 up
- HRC (histidine rich calcium binding protein): S221 up
- NBN (nibrin): S343 up
- BUB1B (BUB1 mitotic checkpoint serine/threonine kinase B): S543 up
- HNRNPA2B1 (heterogeneous nuclear ribonucleoprotein A2/B1): S225 up
- CLIP1 (CAP-Gly domain containing linker protein 1): S204 up
- ABLIM3 (actin binding LIM protein family member 3): S394 up
- RBM26 (RNA binding motif protein 26): S127 up
- TCOF1 (treacle ribosome biogenesis factor 1): S1350 up
- CBX3 (chromobox 3): S176 up
- RASAL2 (RAS protein activator like 2): S864 up
- ANP32A (acidic nuclear phosphoprotein 32 family member A): S17 up
- ZNF362 (zinc finger protein 362): S404 up
- HIRIP3 (HIRA interacting protein 3): S530 up
- ATRX (ATRX chromatin remodeler): S316 up
- DYNC1LI1 (dynein cytoplasmic 1 light intermediate chain 1): S510 up
- PHLDB1 (pleckstrin homology like domain family B member 1): S489 up
- MADD (MAP kinase activating death domain): S1270 up
- SH2D4A (SH2 domain containing 4A): S315 up
- HNRNPM (heterogeneous nuclear ribonucleoprotein M): S452 up
- XRCC1 (X-ray repair cross complementing 1): S241 up
- MARCKSL1 (MARCKS like 1): S36 up
- HJURP (Holliday junction recognition protein): S412 up
- NHSL3 (NHS like 3): S959 up
- SH3GL1 (SH3 domain containing GRB2 like 1, endophilin A2): S288 up
- PTGES3 (prostaglandin E synthase 3): S113 up
- WRNIP1 (WRN helicase interacting protein 1): S65 up
- NFRKB (nuclear factor related to kappaB binding protein): S298 up
- GPRIN1 (G protein regulated inducer of neurite outgrowth 1): S850 up
- PSMC3 (proteasome 26S subunit, ATPase 3): S9 up
- CWC22 (CWC22 spliceosome associated protein): S829 up
- IGF2R (insulin like growth factor 2 receptor): S2409 up
- PPP1R18 (protein phosphatase 1 regulatory subunit 18): S530 up
- ITGB4 (integrin subunit beta 4): S1474 up
- USP36 (ubiquitin specific peptidase 36): S640 up
- BBX (BBX high mobility group box domain containing): S243 up
- AKAP13 (A-kinase anchoring protein 13): S1565 up
- ARHGEF2 (Rho/Rac guanine nucleotide exchange factor 2): S645 up
- USP24 (ubiquitin specific peptidase 24): S1299 up
- TACC2 (transforming acidic coiled-coil containing protein 2): S2226 up
- EDC4 (enhancer of mRNA decapping 4): S844 up
- GON4L (gon-4 like): S1255 up
- PDS5B (PDS5 cohesin associated factor B): T1301 up; S1383 up
- PPFIBP1 (PPFIB scaffold protein 1): S37 up
- SMARCA4 (SWI/SNF related BAF chromatin remodeling complex subunit ATPase 4): S1417 up
- SRRM2 (serine/arginine repetitive matrix 2): S2449 up; S440 up
- FOXN3 (forkhead box N3): S448 up
- H1-10 (H1.10 linker histone): S31 up
- RRP36 (ribosomal RNA processing 36): S73 up
- HUWE1 (HECT, UBA and WWE domain containing E3 ubiquitin protein ligase 1): S1084 up
- AFDN (afadin, adherens junction formation factor): S1107 up
- KRR1 (KRR1 small subunit processome component): S3 up
- SLC4A1AP (solute carrier family 4 member 1 adaptor protein): S82 up
- CDK17 (cyclin dependent kinase 17): S180 up
- SURF6 (surfeit 6): T229 up
- PPP1R35 (protein phosphatase 1 regulatory subunit 35): S52 up
- SAFB2 (scaffold attachment factor B2): S444 up
- EDC3 (enhancer of mRNA decapping 3): S161 up
- HNRNPAB (heterogeneous nuclear ribonucleoprotein A/B): S255 up
- WASL (WASP like actin nucleation promoting factor): S430 up
- ASAP3 (ArfGAP with SH3 domain, ankyrin repeat and PH domain 3): S286 up
- ATG16L1 (autophagy related 16 like 1): S268 up; S287 up
- PGAM1 (phosphoglycerate mutase 1): S118 up
- GIGYF2 (GRB10 interacting GYF protein 2): S30 up
- PJA2 (praja ring finger ubiquitin ligase 2): S309 up
- RPL26 (ribosomal protein L26): S32 up
- MAP7D1 (MAP7 domain containing 1): S399 up
- HNRNPU (heterogeneous nuclear ribonucleoprotein U): S4 up
- MCM6 (minichromosome maintenance complex component 6): S13 up
- GOLGA4 (golgin A4): S71 up
- RPS6KA4 (ribosomal protein S6 kinase A4): S745 up
- CLASP1 (cytoplasmic linker associated protein 1): S646 up
- CTPS1 (CTP synthase 1): S562 up
- MBOAT2 (membrane bound glycerophospholipid O-acyltransferase 2): T474 up
- MTFR1L (mitochondrial fission regulator 1 like): S238 up
- ZYX (zyxin): S267 up
- EBAG9 (estrogen receptor binding site associated antigen 9): S36 up
- TNFAIP3 (TNF alpha induced protein 3): S573 up; S575 up
- TLE1 (TLE family member 1, transcriptional corepressor): S286 up
- LMNB1 (lamin B1): S23 up; S393 up
- COG3 (component of oligomeric golgi complex 3): S663 up
- CAAP1 (caspase activity and apoptosis inhibitor 1): S312 up
- TRRAP (transformation/transcription domain associated protein): S2051 up
- BCLAF1 (BCL2 associated transcription factor 1): S268 up
- ARHGAP5 (Rho GTPase activating protein 5): S968 up
- HOOK3 (hook microtubule tethering protein 3): S238 up
- DPYSL3 (dihydropyrimidinase like 3): T509 up
- ZNF394 (zinc finger protein 394): S12 up
- PATJ (PATJ crumbs cell polarity complex component): T335 up
- PPP1R15A (protein phosphatase 1 regulatory subunit 15A): S143 up
- ZC3H18 (zinc finger CCCH-type containing 18): S487 up
- RALBP1 (ralA binding protein 1): S645 up
- MDC1 (mediator of DNA damage checkpoint 1): S168 up

Proteins with sites that go down (79):
- AAGAB (alpha and gamma adaptin binding protein): S310 down; S311 down
- ABI1 (abl interactor 1): S225 down
- ACIN1 (apoptotic chromatin condensation inducer 1): S216 down
- AFF1 (ALF transcription elongation factor 1): S588 down
- ATAD2 (ATPase family AAA domain containing 2): S41 down; S342 down
- BNIP2 (BCL2 interacting protein 2): S114 down
- CARMIL1 (capping protein regulator and myosin 1 linker 1): T1228 down
- CDC25B (cell division cycle 25B): S160 down
- CDC42EP4 (CDC42 effector protein 4): S292 down
- CDK11B (cyclin dependent kinase 11B): T595 down
- CFL1 (cofilin 1): S3 down
- CFL2 (cofilin 2): S3 down
- CSNK2B (casein kinase 2 beta): S209 down
- DIP2B (DIP2 acetate--CoA ligase B (putative)): S100 down
- DKC1 (dyskerin pseudouridine synthase 1): S494 down
- DNMT3A (DNA methyltransferase 3 alpha): S105 down
- DNTTIP2 (deoxynucleotidyltransferase terminal interacting protein 2): S117 down
- DTD1 (D-aminoacyl-tRNA deacylase 1): S197 down
- DTL (denticleless E3 ubiquitin protein ligase adapter): T429 down
- DUT (deoxyuridine triphosphatase): S4 down
- EIF4G1 (eukaryotic translation initiation factor 4 gamma 1): S1147 down
- EIF5B (eukaryotic translation initiation factor 5B): S113 down
- FAM76B (family with sequence similarity 76 member B): T215 down
- H1-3 (H1.3 linker histone, cluster member): T147 down
- IRS1 (insulin receptor substrate 1): S1101 down
- KIF4A (kinesin family member 4A): S394 down
- LARP7 (La ribonucleoprotein 7, transcriptional regulator): S261 down
- LIG1 (DNA ligase 1): S51 down
- LMO7 (LIM domain 7): S300 down
- LRRFIP1 (LRR binding FLII interacting protein 1): S16 down
- MARK3 (microtubule affinity regulating kinase 3): S469 down
- MKI67 (marker of proliferation Ki-67): S1679 down; S648 down
- MLF2 (myeloid leukemia factor 2): S238 down
- MTCL1 (microtubule crosslinking factor 1): S196 down
- MVB12A (multivesicular body subunit 12A): S232 down
- MYH9 (myosin heavy chain 9): S1943 down
- MYOF (myoferlin): S1915 down
- NONO (non-POU domain containing octamer binding): T15 down
- NPM1 (nucleophosmin 1): S254 down; S4 down
- NUMBL (NUMB like endocytic adaptor protein): S224 down
- NUP160 (nucleoporin 160): S1157 down
- OSBPL11 (oxysterol binding protein like 11): S181 down
- PAGR1 (PAXIP1 associated glutamate rich protein 1): S237 down
- PBK (PDZ binding kinase): T9 down
- PCYT1B (phosphate cytidylyltransferase 1B, choline): S315 down
- PDCD5 (programmed cell death 5): S119 down
- PGM1 (phosphoglucomutase 1): S117 down
- PHF6 (PHD finger protein 6): S199 down
- PI4KB (phosphatidylinositol 4-kinase beta): S294 down
- PLEKHA2 (pleckstrin homology domain containing A2): S184 down
- PLEKHA5 (pleckstrin homology domain containing A5): S855 down
- PLIN3 (perilipin 3): S241 down
- PNKP (polynucleotide kinase 3'-phosphatase): T118 down
- PRKCA (protein kinase C alpha): S226 down
- PTMA (prothymosin alpha): S2 down
- PUM1 (pumilio RNA binding family member 1): S209 down
- RC3H2 (ring finger and CCCH-type domains 2): S808 down
- RPLP1 (ribosomal protein lateral stalk subunit P1): S104 down
- RRP15 (ribosomal RNA processing 15 homolog): T104 down
- SORT1 (sortilin 1): S825 down
- SPICE1 (spindle and centriole associated protein 1): S764 down
- SRRM1 (serine and arginine repetitive matrix 1): S638 down; S653 down
- SRSF11 (serine and arginine rich splicing factor 11): S483 down
- STMN1 (stathmin 1): S46 down
- STMN2 (stathmin 2): S80 down
- SYNM (synemin): S1049 down
- TBC1D4 (TBC1 domain family member 4): S570 down
- TFAP4 (transcription factor AP-4): S124 down
- TFPT (TCF3 fusion partner): S249 down
- TJAP1 (tight junction associated protein 1): S531 down
- TOP2B (DNA topoisomerase II beta): S1522 down; S1524 down
- TP53 (tumor protein p53): S392 down
- TPX2 (TPX2 microtubule nucleation factor): T369 down
- TRA2B (transformer 2 beta homolog): T201 down
- TTYH3 (tweety family member 3): S496 down
- VIM (vimentin): S459 down
- WNK1 (WNK lysine deficient protein kinase 1): S1978 down
- ZBTB18 (zinc finger and BTB domain containing 18): S214 down
- ZC2HC1A (zinc finger C2HC-type containing 1A): S292 down

Proteins with sites that go both ways (6):
- NUCLEOLIN (nucleolin multifunctional protein): S619 up; T121 down
- MYBBP1A (MYB binding protein 1a): S1290 down; S1163 down; S11 up
- EEF2 (eukaryotic translation elongation factor 2): S48 up; S279 down
- PLEC (plectin): S21 up; S4382 down
- AHNAK (AHNAK nucleoprotein): S5841 down; S5099 up
- PAK2 (p21 (RAC1) activated kinase 2): S2 up; S141 down

Signature: CRIZOTINIB
